# CPC006 SNUC5 6H-narciclasine-10.0

Organism: Homo sapiens
Source: Enrichr library LINCS L1000 Chem Pert
Set type: genes differentially expressed after treatment with a drug or compound
Resource: https://clue.io/

Up-regulated or higher (150):
- CETN1 (centrin 1)
- SMC1A (structural maintenance of chromosomes 1A)
- GPC1 (glypican 1)
- GPR107 (G protein-coupled receptor 107)
- BAIAP2 (BAR/IMD domain containing adaptor protein 2)
- COL6A1 (collagen type VI alpha 1 chain)
- ASIC2 (acid sensing ion channel subunit 2)
- AK2 (adenylate kinase 2)
- CALU (calumenin)
- ATP1A1 (ATPase Na+/K+ transporting subunit alpha 1)
- UBE2C (ubiquitin conjugating enzyme E2 C)
- CD44 (CD44 molecule (IN blood group))
- GGA2 (golgi associated, gamma adaptin ear containing, ARF binding protein 2)
- BTD (biotinidase)
- HNF4G (hepatocyte nuclear factor 4 gamma)
- EI24 (EI24 autophagy associated transmembrane protein)
- ABCG4 (ATP binding cassette subfamily G member 4)
- ARHGAP35 (Rho GTPase activating protein 35)
- APOE (apolipoprotein E)
- PCMT1 (protein-L-isoaspartate (D-aspartate) O-methyltransferase)
- ECH1 (enoyl-CoA hydratase 1)
- BTN2A2 (butyrophilin subfamily 2 member A2)
- ATP2C1 (ATPase secretory pathway Ca2+ transporting 1)
- TLCD3A (TLC domain containing 3A)
- CALD1 (caldesmon 1)
- CCDC59 (coiled-coil domain containing 59)
- AQP1 (aquaporin 1 (Colton blood group))
- GZMA (granzyme A)
- DICER1 (dicer 1, ribonuclease III)
- ADCYAP1 (adenylate cyclase activating polypeptide 1)
- FOXF1 (forkhead box F1)
- ETV2 (ETS variant transcription factor 2)
- CEP85 (centrosomal protein 85)
- HEMK1 (HemK methyltransferase 1, mitochondrial release factors N(5)-glutamine)
- CDADC1 (cytidine and dCMP deaminase domain containing 1)
- PKP3 (plakophilin 3)
- HLF (HLF transcription factor, PAR bZIP family member)
- DPM2 (dolichyl-phosphate mannosyltransferase subunit 2, regulatory)
- ARID5B (AT-rich interaction domain 5B)
- NOS3 (nitric oxide synthase 3)
- GUCA1A (guanylate cyclase activator 1A)
- CEP68 (centrosomal protein 68)
- AASS (aminoadipate-semialdehyde synthase)
- EN1 (engrailed homeobox 1)
- ODR4 (odr-4 GPCR localization factor homolog)
- PPP6C (protein phosphatase 6 catalytic subunit)
- ANKRD10 (ankyrin repeat domain 10)
- ADH5 (alcohol dehydrogenase 5 (class III), chi polypeptide)
- CARMIL1 (capping protein regulator and myosin 1 linker 1)
- MIA2 (MIA SH3 domain ER export factor 2)
- LAP3 (leucine aminopeptidase 3)
- P4HA2 (prolyl 4-hydroxylase subunit alpha 2)
- SMYD3 (SET and MYND domain containing 3)
- PRCP (prolylcarboxypeptidase)
- TAF1A (TATA-box binding protein associated factor, RNA polymerase I subunit A)
- FAIM (Fas apoptotic inhibitory molecule)
- CCND2 (cyclin D2)
- EIF1AX (eukaryotic translation initiation factor 1A X-linked)
- RAD50 (RAD50 double strand break repair protein)
- GCFC2 (GC-rich sequence DNA-binding factor 2)
- NABP1 (nucleic acid binding protein 1)
- DTNA (dystrobrevin alpha)
- GALNT2 (polypeptide N-acetylgalactosaminyltransferase 2)
- CTRB2 (chymotrypsinogen B2)
- REG1CP (regenerating family member 1 gamma, pseudogene)
- SH3BP5 (SH3 domain binding protein 5)
- CHD8 (chromodomain helicase DNA binding protein 8)
- DNAAF2 (dynein axonemal assembly factor 2)
- RHOV (ras homolog family member V)
- ADRA2A (adrenoceptor alpha 2A)
- CACNA1B (calcium voltage-gated channel subunit alpha1 B)
- ARHGEF3 (Rho guanine nucleotide exchange factor 3)
- DUSP5 (dual specificity phosphatase 5)
- CDC45 (cell division cycle 45)
- SPACA9 (sperm acrosome associated 9)
- DSN1 (DSN1 component of MIS12 kinetochore complex)
- HIGD1B (HIG1 hypoxia inducible domain family member 1B)
- CLDN7 (claudin 7)
- ENSA (endosulfine alpha)
- CCL25 (C-C motif chemokine ligand 25)
- C11orf71 (chromosome 11 open reading frame 71)
- UBQLN2 (ubiquilin 2)
- PWP1 (PWP1 homolog, endonuclein)
- CASP5 (caspase 5)
- MPC2 (mitochondrial pyruvate carrier 2)
- AKAP8 (A-kinase anchoring protein 8)
- EPOR (erythropoietin receptor)
- GLP2R (glucagon like peptide 2 receptor)
- H2AC11 (H2A clustered histone 11)
- ABCA5 (ATP binding cassette subfamily A member 5)
- NOTCH1 (notch receptor 1)
- PHKB (phosphorylase kinase regulatory subunit beta)
- CRBN (cereblon)
- CASP6 (caspase 6)
- DSG2 (desmoglein 2)
- AGK (acylglycerol kinase)
- ISOC1 (isochorismatase domain containing 1)
- SKP1 (S-phase kinase associated protein 1)
- ITGB1 (integrin subunit beta 1)
- ABCB6 (ATP binding cassette subfamily B member 6 (LAN blood group))
- DCTD (dCMP deaminase)
- CEP83 (centrosomal protein 83)
- CFH (complement factor H)
- PAX8 (paired box 8)
- DGCR11 (DiGeorge syndrome critical region gene 11)
- CSTF2T (cleavage stimulation factor subunit 2 tau variant)
- ATP11A (ATPase phospholipid transporting 11A)
- FSCN1 (fascin actin-bundling protein 1)
- AP2S1 (adaptor related protein complex 2 subunit sigma 1)
- KIF5C (kinesin family member 5C)
- PACSIN3 (protein kinase C and casein kinase substrate in neurons 3)
- HCCS (holocytochrome c synthase)
- HOMER2 (homer scaffold protein 2)
- NR1H2 (nuclear receptor subfamily 1 group H member 2)
- CDKN1C (cyclin dependent kinase inhibitor 1C)
- NPC1 (NPC intracellular cholesterol transporter 1)
- HTATSF1 (HIV-1 Tat specific factor 1)
- CAPN10 (calpain 10)
- ATAD3A (ATPase family AAA domain containing 3A)
- PPIL2 (peptidylprolyl isomerase like 2)
- ARHGAP33 (Rho GTPase activating protein 33)
- UTP14A (UTP14A small subunit processome component)
- ZNF91 (zinc finger protein 91)
- C3 (complement C3)
- OGFOD3 (2-oxoglutarate and iron dependent oxygenase domain containing 3)
- EDA (ectodysplasin A)
- EGFR (epidermal growth factor receptor)
- CALM1 (calmodulin 1)
- CRISP1 (cysteine rich secretory protein 1)
- ABCC6 (ATP binding cassette subfamily C member 6)
- SYK (spleen associated tyrosine kinase)
- ATPAF2 (ATP synthase mitochondrial F1 complex assembly factor 2)
- CASP4 (caspase 4)
- NOX4 (NADPH oxidase 4)
- TBXA2R (thromboxane A2 receptor)
- SLC35A1 (solute carrier family 35 member A1)
- EMC7 (ER membrane protein complex subunit 7)
- FRY (FRY microtubule binding protein)
- AMDHD2 (amidohydrolase domain containing 2)
- ADAMTS7 (ADAM metallopeptidase with thrombospondin type 1 motif 7)
- HAVCR1 (hepatitis A virus cellular receptor 1)
- C6orf62 (chromosome 6 open reading frame 62)
- ALDH3A2 (aldehyde dehydrogenase 3 family member A2)
- NFKBIA (NFKB inhibitor alpha)
- CENPF (centromere protein F)
- BAP1 (BRCA1 associated deubiquitinase 1)
- FOXC2 (forkhead box C2)
- COL1A1 (collagen type I alpha 1 chain)
- COPZ2 (coat protein complex I subunit zeta 2)
- CACNG5 (calcium voltage-gated channel auxiliary subunit gamma 5)

Down-regulated or lower (60):
- AKR1C1 (aldo-keto reductase family 1 member C1)
- PMP22 (peripheral myelin protein 22)
- DDX19A (DEAD-box helicase 19A)
- BRCA2 (BRCA2 DNA repair associated)
- CPOX (coproporphyrinogen oxidase)
- RUVBL1 (RuvB like AAA ATPase 1)
- PMPCA (peptidase, mitochondrial processing subunit alpha)
- MACF1 (microtubule actin crosslinking factor 1)
- EZR (ezrin)
- EPS8 (EGFR pathway substrate 8, signaling adaptor)
- DSP (desmoplakin)
- ST3GAL6 (ST3 beta-galactoside alpha-2,3-sialyltransferase 6)
- L1CAM (L1 cell adhesion molecule)
- SRC (SRC proto-oncogene, non-receptor tyrosine kinase)
- FKBP1A (FKBP prolyl isomerase 1A)
- SMNDC1 (survival motor neuron domain containing 1)
- ALDH6A1 (aldehyde dehydrogenase 6 family member A1)
- ELK4 (ETS transcription factor ELK4)
- APOC4 (apolipoprotein C4)
- L1TD1 (LINE1 type transposase domain containing 1)
- APOBEC3G (apolipoprotein B mRNA editing enzyme catalytic subunit 3G)
- ASB4 (ankyrin repeat and SOCS box containing 4)
- PNLIPRP2 (pancreatic lipase related protein 2 (gene/pseudogene))
- ATF7IP (activating transcription factor 7 interacting protein)
- RRP8 (ribosomal RNA processing 8)
- ASGR2 (asialoglycoprotein receptor 2)
- CRYBB1 (crystallin beta B1)
- CTSE (cathepsin E)
- KAZN (kazrin, periplakin interacting protein)
- H2BC8 (H2B clustered histone 8)
- GABRR2 (gamma-aminobutyric acid type A receptor subunit rho2)
- ARAP2 (ArfGAP with RhoGAP domain, ankyrin repeat and PH domain 2)
- CLEC1B (C-type lectin domain family 1 member B)
- SYNRG (synergin gamma)
- MAU2 (MAU2 sister chromatid cohesion factor)
- TJP1 (tight junction protein 1)
- INF2 (inverted formin 2)
- NPBWR2 (neuropeptides B and W receptor 2)
- TEF (TEF transcription factor, PAR bZIP family member)
- RECK (reversion inducing cysteine rich protein with kazal motifs)
- ATP6V0A2 (ATPase H+ transporting V0 subunit a2)
- KAZALD1 (Kazal type serine peptidase inhibitor domain 1)
- FOXM1 (forkhead box M1)
- DPF2 (double PHD fingers 2)
- PFKL (phosphofructokinase, liver type)
- ALDOA (aldolase, fructose-bisphosphate A)
- ALDH9A1 (aldehyde dehydrogenase 9 family member A1)
- DIPK2B (divergent protein kinase domain 2B)
- ACTL7A (actin like 7A)
- AFF1 (ALF transcription elongation factor 1)
- AOAH (acyloxyacyl hydrolase)
- RARB (retinoic acid receptor beta)
- WSB1 (WD repeat and SOCS box containing 1)
- ATXN1 (ataxin 1)
- ATP9A (ATPase phospholipid transporting 9A)
- MAPKAPK2 (MAPK activated protein kinase 2)
- CASKIN2 (CASK interacting protein 2)
- VIPAS39 (VPS33B interacting protein, apical-basolateral polarity regulator, spe-39 homolog)
- IL16 (interleukin 16)
- CHD3 (chromodomain helicase DNA binding protein 3)
